TORIN1
Mus musculus, PTMsigDB

Category: sites that change under a treatment, curated by PhosphoSitePlus

Proteins with sites that go down (7):
- Akt1 (Akt serine/threonine kinase 1): S473 down; PMID 21045808, 26060331
- Akt1s1 (AKT1 substrate 1): T247 down; S184 down; PMID 21659604, 26060331
- Eif4ebp1 (eukaryotic translation initiation factor 4E binding protein 1): T45 down; T36 down; PMID 24837366, 21659604, 20022946
- Grb10 (growth factor receptor bound protein 10): S503 down; PMID 21659605, 26060331
- Ndrg1 (N-myc downstream regulated gene 1): S330 down; PMID 21659604, 26060331
- Q80Y35: T1982 down
- Rps6 (ribosomal protein S6): S240 down; PMID 21659604, 20679199
